Organism: Homo sapiens
Source: Enrichr library LINCS L1000 Chem Pert
Set type: genes differentially expressed after treatment with a drug or compound
Resource: https://clue.io/

Up-regulated or higher (64):
- ABAT (4-aminobutyrate aminotransferase)
- ACKR3 (atypical chemokine receptor 3)
- ANOS1 (anosmin 1)
- ARMCX1 (armadillo repeat containing X-linked 1)
- ARMCX2 (armadillo repeat containing X-linked 2)
- ASMTL (acetylserotonin O-methyltransferase like)
- CCNG2 (cyclin G2)
- CD24 (CD24 molecule)
- CHI3L1 (chitinase 3 like 1)
- CLDN3 (claudin 3)
- CLU (clusterin)
- CRYAB (crystallin alpha B)
- CYP4B1 (cytochrome P450 family 4 subfamily B member 1)
- EPHX1 (epoxide hydrolase 1)
- FGA (fibrinogen alpha chain)
- FGB (fibrinogen beta chain)
- FGFR2 (fibroblast growth factor receptor 2)
- FGG (fibrinogen gamma chain)
- FTH1 (ferritin heavy chain 1)
- GJA1 (gap junction protein alpha 1)
- GPNMB (glycoprotein nmb)
- GRN (granulin precursor)
- GSN (gelsolin)
- H2AC6 (H2A clustered histone 6)
- HMGN3 (high mobility group nucleosomal binding domain 3)
- HMOX1 (heme oxygenase 1)
- HSPA1A (heat shock protein family A (Hsp70) member 1A)
- HSPB8 (heat shock protein family B (small) member 8)
- HTATIP2 (HIV-1 Tat interactive protein 2)
- IFI27 (interferon alpha inducible protein 27)
- IFI6 (interferon alpha inducible protein 6)
- IGHD (immunoglobulin heavy constant delta)
- IGKV4-1 (immunoglobulin kappa variable 4-1)
- KCNJ16 (potassium inwardly rectifying channel subfamily J member 16)
- MAOA (monoamine oxidase A)
- MSMO1 (methylsterol monooxygenase 1)
- MUC1 (mucin 1, cell surface associated)
- MYB (MYB proto-oncogene, transcription factor)
- NEBL (nebulette)
- NFATC3 (nuclear factor of activated T cells 3)
- NUPR1 (nuclear protein 1, transcriptional regulator)
- PAPSS2 (3'-phosphoadenosine 5'-phosphosulfate synthase 2)
- PBXIP1 (PBX homeobox interacting protein 1)
- PCP4 (Purkinje cell protein 4)
- PDZK1IP1 (PDZK1 interacting protein 1)
- PPL (periplakin)
- PROM1 (prominin 1)
- PRSS23 (serine protease 23)
- RBM47 (RNA binding motif protein 47)
- SELENBP1 (selenium binding protein 1)
- SEMA6A (semaphorin 6A)
- SHANK2 (SH3 and multiple ankyrin repeat domains 2)
- SIDT2 (SID1 transmembrane family member 2)
- SPINT1 (serine peptidase inhibitor, Kunitz type 1)
- TACC2 (transforming acidic coiled-coil containing protein 2)
- TM7SF2 (transmembrane 7 superfamily member 2)
- TMSB15A (thymosin beta 15A)
- TPD52L1 (TPD52 like 1)
- TRIM22 (tripartite motif containing 22)
- TTC39A (tetratricopeptide repeat domain 39A)
- UCP2 (uncoupling protein 2)
- UGDH (UDP-glucose 6-dehydrogenase)
- VAT1 (vesicle amine transport 1)
- VTCN1 (V-set domain containing T cell activation inhibitor 1)

Down-regulated or lower (46):
PHLDA1, GAL, BCAT1, PLAT, ETV1, APOBEC3B, COL6A2, COL3A1, PDE4B, HOXB7, JADE2, ITGA6, LPAR1, UAP1, NIBAN1, S100A2, ABHD6, PPARG, DUSP6, FOSL1, CYTH1, TSPAN8, PSPH, NT5E, CLEC2B,
SERPINE2, CCND1, TSPAN5, SPRY2, SNX7, CXCL8, HBEGF, DKK1, FABP5, SCG2, IER3, STK10, FABP7, RGS4, COL6A1, TFAP2B, RGS2, PLAC8, ALDH1A3, IFRD2, SLC20A1

Set: LJP005 HCC515 24H-erlotinib-0.37
